Organism: Homo sapiens
Source: Enrichr library Table Mining of CRISPR Studies
Set type: hits from tables of published CRISPR screens

Genes (16):
APAF1 ARID1A ATF3 CDKN1A DHRS2 DUSP1 FOS GADD45B GAPDH HDAC1 HDAC2 HDAC3 ID2 RHOB TP53 ZMYND11

Set: Oligonucleotides study used, PMC5342713 (Table2)
Study: PMC5342713
